Organism: Mus musculus
Source: KnockTF
Method: differential expression after knockdown or knockout of a transcription factor or cofactor; direction is not given

Most changed genes, in the source's order (500):
Ednrb, Fam107a, Fabp4, Cyp2f2, Ogfrl1, Klk14, Slc25a48, Rgs5, Cpm, Krt6b, S100a9, Rgs4, Fbn2, Saa2, Atp10b, Slc6a14, Foxj1, Isg15, Bbox1, Slc12a3, Krt6a, H2-M9, Saa1, Meis1, Atp1b1,
Il6, Rpl30, Hoxb4, Ifi44, Xaf1, Synpo2, Fbp2, Esam, Abcc9, S1pr3, Apold1, Slfn5, Gabrp, St8sia2, Kcne4, Mylk, Actg2, Il11, Gfra2, Krt16, Myh11, Thbd, Slitrk2, Rhpn2, Fam169b,
Kcnmb1, Dgkk, Ugt8a, Itga1, Cd36, Des, Sparcl1, Pglyrp1, Aoc3, Pde3a, Klk6, Kit, Asprv1, Flt1, Unc13d, Tfpi, Slc6a17, Evpl, Prune2, Csgalnact1, Kcnj2, C4b, Ccdc57, Lpl, Ptprn,
Pla2r1, Apol9b, Rian, Adamts12, Gnai1, Arhgdib, Prkar1b, Ppp1r14a, Tfpi2, Trim47, Irf7, Adamts2, Naalad2, Chl1, Col15a1, Lmcd1, F13a1, Slc5a9, Ogdhl, Oasl2, Stra6, Gvin1, Hhipl2, Clmn, Mmp13,
Bex1, Pld4, Gbp3, Ednra, Eva1a, Slc4a4, Acta1, Cpxm2, Apol9a, Speg, Nptxr, Tbx15, Hmcn1, Col6a3, Wscd1, Mal, Pdgfrb, Gfra1, Sema6d, Trpv2, Slc29a4, Kank4, Xylt1, Jph2, Plb1,
Csn1s1, Serpina3n, Dnm3os, Csf2rb2, Loxl3, Plac8, Klk7, Sox6, Foxs1, Acsbg1, Abcc3, Cd248, 9930111J21Rik2, Ms4a6d, Ppp1r3b, Cyp26b1, Lims2, Npr3, Cxcl12, Igsf10, Grhl1, Iqce, Fhl1, Postn, Hid1,
Col9a1, Loxl2, Sync, Eng, Thsd4, Vav1, Msln, Apoe, Ppl, N4bp2l1, Prrx1, Ank2, Fgf7, Megf6, Wnt5a, Mrc1, Procr, Tnnt2, Emilin1, Meg3, Evc2, Gnb4, Tbc1d16, Nid1, Ebf1,
Srcin1, Sulf1, Itga11, Ca12, Antxr1, Gstm2, Scara5, Col6a2, Hey1, Col5a3, Peli2, Ddr2, Gprc5a, Slc7a11, Lrrc32, Il1rl1, L1cam, Lfng, Pid1, Adam19, Zdhhc23, Dhx58, Sod3, Hdac9, Sec14l1,
Gem, Mmp8, Col6a1, Ctss, Ephb2, Sp100, Svep1, Llgl2, Bicc1, Rtp4, Lyz2, Col11a1, Wfdc3, Ccnd2, Gpr176, Tgfbi, Csf2rb, C1qa, Zeb2, Klf4, Vim, Atf3, Col4a1, Cd38, C1qtnf6,
Arhgef6, Etv1, Olfml2b, Slit3, St6galnac2, Slit2, Slc2a10, Dzip1l, Slc5a1, Abcc4, C1qb, Hp, Fcgr3, Bace2, Nqo1, Itga9, Hoxc6, Gpx7, Uggt2, Cbx7, Slc28a3, Dtna, Slc5a8, Lrrk2, Lama2,
Bgn, Lmtk3, Hs6st2, Gas1, Cr1l, Col5a1, Glipr2, Myom1, Notch4, Cmah, Cbx2, Atp2c2, Tmem37, Slc26a10, Gbp7, Muc20, Fcgr2b, Tnfrsf26, Tfap2b, Zeb1, Pcolce, F2rl1, Ncf2, Cldn4, Heyl,
Hmox1, Serpinb9, Cxcl3, Lifr, Itgb2, Rasl11b, Ttpa, Gcnt4, Ltf, Kcnj15, Pi15, Mpeg1, Htr2a, Irgm1, Zc2hc1c, Palmd, Syk, Arhgap30, Ccbe1, Fstl1, Thy1, Shox2, Ust, Papss2, Kif1a,
Shank2, Gal3st1, Fcgrt, Itgam, Ripk3, Lgr6, Ggct, Mmp17, Apbb1ip, Egr2, Parvb, Maf, Lrg1, Pcsk6, Inpp5d, Hcls1, Tns1, F5, Serpine1, Col4a2, Fry, Oas1a, Flrt2, Trim30a, Igfbp2,
Clip3, Lrrn2, Dcn, C5ar1, Pear1, Clec4n, Piezo2, Acta2, Sipa1l2, Tjp3, Tmprss13, Hic1, Sema3c, Cbr3, Twist1, Olfm1, Micall2, Rps27a, Gdpd3, Adamts1, Map1a, Rcn3, Crip2, Hoxb9, Dock11,
Serping1, Has2, Ror2, Zbp1, Mmp12, Ptprc, Crispld2, Myo7a, Nckap1l, Sned1, Fkbp10, Pcdh19, Samd9l, C1ra, Hsd11b2, Ccl9, Myl9, Hs3st3b1, Hal, Cd93, Scd1, Cspg4, Blvrb, Mmp19, Nrp1,
Gas7, Col5a2, Col27a1, Fbn1, Cnn1, Timp1, Srpx2, Msr1, Tyrobp, Dusp18, Rhoj, Glipr1, Ccr1, Pik3ap1, Itga5, Aldh1a3, Cd53, Slc15a3, Adamts5, Hspb8, Ly6c1, Bcat1, Timp2, Slc31a2, Csf3,
Col9a2, Slc39a8, Pdgfra, Ccdc80, Antxrl, Trpm6, Cpeb1, Il23a, Tgfb1i1, Lrrc15, Etv5, Eya2, Col1a1, Slfn8, Ube2l6, Ankrd1, Timp3, Cntn2, Slc7a1, Akap12, Cygb, Ubash3b, Col3a1, Klk8, Fam111a,
Bcam, P4ha1, C1qtnf1, Elf3, Trim29, Gnao1, Lox, Dusp1, Il1r1, Pard6b, Cxcl1, Slc7a2, Tacc2, Spp1, Htr1b, Dkk3, C1qc, Mrpl38, Stk17b, Eps8, Adamts6, Iqgap2, G0s2, Angptl2, Ikzf1,
Golm1, Cyth4, Insig1, Rpl17, Cd302, Foxq1, Pdlim4, Plce1, Hk3, Celsr1, Map6, Bnip3, Ttyh3, Clec2e, Fkbp14, Klf8, Clmp, Igfbp4, Spire2, Matn2, Muc15, Cgn, Pdia5, Zfp316, Sox5,
4930503L19Rik, Trip6, Adss1, Bid, Cdkn2c, Entrep1, Pygl, H2-Q6, Sorbs1, Gfpt2, Spry4, Ank, Cldn1, Stat1, Clec4d, Erbb3, Ap1s2, Fermt3, Aif1l, Rpl21, Ifih1, Slc16a3, Sparc, Camkk1, Agpat4

Perturbed factor: Nr4a1 (DataSet_11_268)
